Msi2 MIA PaCa-2 Knockdown GSE75797
Homo sapiens, Enrichr library RNA-Seq Disease Gene and Drug Signatures from GEO

Study: GSE75797
Set type: genes differentially expressed between conditions of a GEO RNA-seq study
Resource: http://www.ncbi.nlm.nih.gov/geo/

Up-regulated or higher (498):
TRAP1 KDELR1 SEC23A SLC38A2 RTN3 DYNC1H1 TMEM43 COL6A3 WDR26 GALNT2 BCL2L13 CCT5 VASP RPL12 AREG STK40 RANBP2 TMEM248 MCL1 NUP98 APP CCT8 CDC20 HSPA5 TMSB10
CTSL KLF6 AHNAK MTHFD2 SRGN TUBB3 HACD2 PODXL FEZ2 EXT2 PSMA6 MACF1 ACTG1 CYBRD1 NT5E CAPZA1 YWHAG HSD3B7 MCM6 KARS1 L1CAM LTBR ANLN IGF2BP3 TNFRSF10B
GRN NFKBIA TARBP1 ZDHHC18 CLPTM1L MAT2A DHCR24 LIPA ELOVL1 AMFR NRAS CLUH ZBTB38 ERLIN1 TMBIM6 XPO5 PRKCSH MAP1LC3B EIF3B FLNA HSD17B12 ERCC1 GCN1 CBX6 TNPO1
ITGB4 ATAD1 SUN1 TFPI TPX2 OGA NFE2L1 ARF1 SURF4 MAPRE1 URB1 EREG TM9SF3 SCG2 AKR1C1 NUP205 SSR3 HSPA4 KIF5B HIF1A EIF5A LDHA UBC STAG2 ZNF121
SMG1 FASN NONO SLC39A6 EHD1 MT2A SGK1 PRNP CMTM6 IFNGR2 EEF1G AHCTF1 HSPG2 NAMPT NUFIP2 SREBF2 XPO1 GLG1 NUP155 THOC2 TFRC IVNS1ABP TMED2 CDV3 TSR1
PANK3 SF3B6 SERPINE1 UAP1 PAICS CLDN4 PLEC BCAP31 MYBBP1A USP12 MYH9 SMS ANTXR2 GLO1 ILF2 KIAA1191 NCEH1 CTSB PPP1CC SLC20A1 IBTK PLIN3 CALR TM4SF1 ECT2
SERINC1 PTPN12 CD164 GTPBP4 GPRC5A MYOF SCARB1 MBTPS2 KIRREL1 TMEM41B CHD4 SLCO4A1 GSPT1 TTC3 PRC1 SMURF2 SLK CSNK2A2 PFKP RAC1 ZNF217 COMT CDK12 COX4I1 SLC16A1
EPHA2 TRRAP MYH10 CNBP NRDC PTPRF MYL12A LMNB1 USP9X HUWE1 PTPRS ITPR3 F2R ALAS1 NUP160 CFLAR SLC44A2 ARHGAP29 NIBAN2 MPZL1 HTT ATP2A2 HYOU1 PRRC2A BLTP2
IL27RA SUMF2 PDIA6 GMPS RPN2 PRRC2C SPRY4 SEMA3C RRM2 TCF3 IRAK1 ECE1 CERS2 STK17A C5orf15 TGOLN2 ACTN4 MAP4K4 IFITM1 EEF2 CYP51A1 ASAP1 NOTCH2 OPA1 GANAB
MTRNR2L8 SOD2 CDC25B EMC1 ADGRL1 CLNS1A RCC2 NSUN2 PTPN11 TUBA1B RCAN1 COL3A1 KTN1 ERRFI1 RRBP1 NOLC1 AGO2 DDX21 LMAN1 SEMA3A SERPINA3 GPAT3 MTRNR2L1 NPM1 TUBB4B
ELOVL5 CDCP1 CD9 FKBP4 IARS2 SERINC3 HLA-E FKBP9 HSPA9 KDELR2 PDPR DFFA SEMA4B PRKDC H6PD TPM4 PDIA5 AC010970 ALDOA SF3B3 CS ADGRE5 HNRNPAB DST ADCY7
MT1E SMARCC1 ADGRG6 BIRC3 DDAH1 TMED10 HSPD1 PGAP1 MAN2A1 HSP90AB1 EIF3C TCERG1 MYC TAPBP OSMR YBX3 ME2 LRP10 APLP2 NFKB2 USP34 PTPRJ EIF4G1 INSIG1 PLBD1
LOXL2 FLNB TMEM123 BACH1 EIF2S3 SLC4A7 MTRNR2L6 FOSL2 DDOST AFAP1 SRRM2 POM121C MT-ND4 CCT7 PTX3 PDCD11 FAT1 CAD PIEZO1 TNFAIP2 ATP13A3 CXCL8 HSP90B1 CLIC1 U2SURP
SLC12A7 ITGB1 CD46 CCT6A RAB27B KMT2A MIA3 ESYT1 LGMN CCT4 THSD4 YES1 WARS1 QKI MGAT5 APIP EZR PCBP2 PTPA SFRP1 LAMC1 PDIA4 CRISPLD2 SYPL1 ASPM
ERP29 LDLR NOC2L ENO1 COLGALT1 CLDN11 CCNB1 YWHAQ FXR1 UHMK1 LRPPRC EBNA1BP2 AKIRIN1 OCRL CCDC71L QSOX2 PLOD1 PFKFB3 SDC4 PGGHG RPN1 ABL2 H3-3B PRPF8 MORF4L2
PLAU IPO7 SAT1 COL18A1 DDX47 UBR4 NMD3 RTN4 XBP1 MYADM GNE BSG SND1 PCDH1 HSP90AA1 ARCN1 SLC1A5 CSE1L SLC2A3 PDIA3 GAPDH ARL6IP1 HYCC2 LAMP2 TUFM
HLTF SLC39A1 ATP2B4 DNER YME1L1 SHC1 SMARCA4 MRPL3 CALU DKC1 AIDA SOAT1 GEMIN5 IGF2R GOLM1 TUBB ATG9A HEATR1 POFUT1 ADAM9 IFITM3 TOP1 VCL HDGF P4HB
NDUFS2 NDFIP1 PYGB PCBP1 EIF4A1 UBQLN1 ATP5F1B HDLBP KPNA4 CAPRIN1 MT-ND5 STAT3 TNFRSF1A NAA50 CD44 LIMA1 PPIA HACD3 KRT18 IL1R1 ERO1A PLK2 CLIP1 TMED4 MT-ND6
MYO1C ADI1 M6PR C1QBP RPS2 CDC42EP3 CLDN1 SERPINB9 ATP2C1 MAPK1 POLR2A TUBA1C KPNB1 TIMP2 NUCB1 PLXNA1 NOMO1 RNF213 SERPINB6 MT-CO3 HMGA1 CENPF TNFRSF6B NOMO2 MDN1
DDR2 NECTIN2 CARM1 CD151 CNOT1 CCN1 F2RL1 PRMT1 SLC16A3 UBE3C EMP1 EIF4H TIMP1 ITGA3 RGS4 NTSR1 POM121 PLXND1 PSAP PTP4A1 B2M IMMT AFF4

Down-regulated or lower (496):
SLC5A3, PGAM1, PRP4K, STMN1, TBC1D16, KIF11, VIM, PTK7, STXBP5, RALGAPB, S100A6, CHCHD10, LTN1, CTNND1, ALDH1A1, RCN1, POLE3, RPS17, CLTC, TSPYL2, HDAC1, DYNC1LI2, ANXA11, GLUD1, SRSF2,
MVP, STK38L, THUMPD1, CLCN5, SLC25A13, ACTR2, DNAJA1, CUBN, RPS20, API5, FOXM1, SEL1L, VOPP1, UBE2E3, MYL12B, RPS29, UBE2H, RPL32, ZBED5, PPP6R3, INPPL1, RPL36A, REEP3, HNRNPA3, CRTAP,
KRT15, RPL23, KIF1B, ANXA1, TNKS2, RPL7A, DCPH1, COPG1, ZNF664, RPL9P8, HNRNPU, MT-ND2, RPS6, DNM1L, XPOT, ATP6V0E1, CALB2, EIF2AK4, LAMP1, ATP5MC3, SERBP1, ACSL1, RPRD1A, MT-ATP6, MEX3C,
PABPN1, CLK1, ATRX, MBNL2, RAB1A, SUGP2, PRELID1, RPL5, TRA2B, SHOX2, SYNJ2BP, TRIP12, SLC39A14, CANX, EPS8, CDC27, FGF2, ATP5F1E, PCNA, RP11-761N21, TARS1, SPATS2L, SRSF11, KCTD9, RPL4,
HMGN1, ST13, RPS11, MT-ND3, CHORDC1, RPS3A, HNRNPH1, CALM2, ALDH1A3, IFT80, DDX6, MT-CO1, RPS23, FKBP8, CAB39, WSB2, RDX, STAG1, RPS25, MIB1, DENND5B, CUL4B, MYPN, ALDH5A1, RAB12,
MAML1, EPB41, GRSF1, SREK1, NT5C2, MRFAP1, H2AZ2, RPL35, PHF10, TGM2, PEBP1, KHDC4, HNRNPA2B1, EPRS1, TMEM167A, AK4, UBP1, AP3B1, EIF3L, CCNG1, EIF4A2, UBFD1, CLSTN1, PRKAR1A, TMSB4X,
MT-ND4L, CAP1, SERPINF1, RPL26, TSEN15, GLS, MAGT1, GMFB, PHB2, DNAJB6, HDAC9, SRSF10, NME2, SENP2, CSTB, WDR82, KRT80, ZFP91, RBBP4, SOX9, PGD, CCAR1, RPS19, PCYT1A, SPIRE1,
CCNL2, RPLP0, MARCKSL1, RAB10, SAMHD1, RPL17, DLG1, ANXA2, PHLDB2, NADK, DPH6, ANO1, NUP58, TNRC6A, DDX17, PCDHGC3, ZMYM4, PLXNB2, VPS26B, GALNT1, SKP1, IQGAP1, ELK1, RC3H2, ZKSCAN1,
LONP2, MT-CYB, ANKIB1, DENR, PKM, DHFR, SLC6A8, TAX1BP3, SYNCRIP, PNMA2, PAIP2, TXNRD1, ACADSB, CAVIN1, FTH1, CYB5B, RPLP1, CIRBP, AP1G1, GNPAT, RAB2A, HNRNPDL, ITPRID2, EIF4B, NUSAP1,
HSPA1B, ENC1, ATF2, DAP, TRA2A, SMN2, GNAS, RASSF8, HNRNPM, OAZ1, HADHA, RPL37, HMGN3, GTF3C4, ACLY, RAB5B, KIF1A, YBX1, PIK3CB, AK5, HP1BP3, PNN, HINT1, TASOR, RPL36,
HSPA8, RPL27A, ANKRD50, ABCC2, ANTXR1, FAM107B, SLC25A3, PHKB, CDK2AP1, NAE1, HSPA1A, APMAP, PRDX2, RPS24, GRIP2, RGS5, SPRY1, TTL, PM20D2, ASCC3, DCAF7, H3-3A, NUCLEOLIN, PDHX, CAVIN2,
HADHB, RPS8, HNRNPK, TIA1, WIPI2, CSNK1A1, MT-ND1, WASHC2A, SNX3, RPS27A, U2AF2, NAP1L4, PRPF39, UNC119B, MINDY2, RPS27, PARP4, GTF2IP4, COPB2, RPL22, TP53, RPS5, TXNIP, RPL37A, EIF5,
ARHGAP12, SMARCD1, RNF141, HSBP1, EIF3A, CPNE3, FKBP1A, RNF10, UBE2L3, MCM3, RPS7, RPL15, EPS8L2, BPTF, LMNA, BCLAF1, SUB1, NARS1, SELENOI, CDC42SE2, MYO18A, NSUN5P1, SSB, RPS13, TFDP1,
PTEN, ACTB, PIK3R3, RPL39, RSRP1, AP2M1, SRP9, TANC2, WASHC2C, MTND2P28, S100A10, TSC22D1, PHF6, INPP4B, DDIT4, SRSF7, EIF3E, MCM4, STARD7, PPP2CA, TK2, SUPT16H, ARHGDIA, HNRNPH2, PPA1,
PARP1, RPL6, TPI1, RBM39, PRPF3, ASF1B, SCARB2, H2AZ1, RPL34, HNRNPA1, YWHAZ, RPS3, PLS3, BEX3, PARN, RPS18, VGLL4, PIP4K2B, ATPAF1, NBPF1, HERC4, COL17A1, DPYSL2, VPS41, STRN4,
SCD, FOXN3, DNAJC8, LSS, ARPC1A, PDCD6IP, ZNF207, TLE5, EHF, CLTA, TTC14, RPL41, SNAP29, GTF2I, RPL27, DHX40, MSN, ASNS, DBI, SHMT2, RPS12, CORO1C, R3HDM1, PFN1, TOP2A,
DYNLL2, UBE2D3, NRBP1, FAM111A, SRRT, FEN1, EID1, MLEC, AC240274, PILRB, CTNNA1, RAP2B, RBFOX2, EIF4EBP2, TPT1, CCND1, TNS3, LUC7L3, ARPC3, OSBPL3, RPL30, PCNP, CALM1, TBC1D9B, S100A4,
CGGBP1, VDAC3, PRDX1, FUBP3, ATP1A1, MSI2, PDZD11, RPAP2, NAP1L1, LAMB2, NPEPPS, UBE2V1, TRIM25, ABLIM1, EIF2AK1, HSPH1, RPL13, UBE2N, RPS15A, SAV1, PSAT1, CDC42, XRCC5, MATR3, OGFRL1,
PCMTD2, HERC2P2, RPL10, RPL18A, CALD1, ETNK1, QTRT2, TFAM, IKBKB, SRP14, SRSF1, EEF1A1, MTCH1, TOMM20, GPD1L, HSPE1, EIF4G2, NUCKS1, WDR6, PABPC1, NIPA1, SMARCD2, RECQL, TOP2B, RAPGEF1,
CAV1, ARF6, BAZ1B, SRSF6, RPL28, RPS4X, KDM4A, NDST1, COL5A2, ERI1, MDM2, TM4SF18, MTATP6P1, ELOA, CLIC4, PREPL, GARS1, RHOQ, GSN, PHGDH, GNA13
